Set: myb 16205643 primary monocytes gof human gpl570 gse2816
Species: Homo sapiens
Database: Enrichr library TF-LOF Expression from GEO
Study: GSE2816
Set type: genes differentially expressed after knockdown, knockout, mutation or overexpression of the named gene
Resource: http://www.ncbi.nlm.nih.gov/geo/

Up-regulated or higher (319):
DNAAF9, LOC148413, ZNF76, CELA1, MEIOC, GGT1, CPSF6, TAS2R5, PPM1L, CMAHP, SLC44A2, CAVIN3, ARF6, SNX19, MYO7A, HOXB6, SLC11A1, ALOX15, PTN, PDE4A, DND1, PTPRJ, DACT3-AS1, CCDC40, PDLIM2,
ANGPTL1, GOLPH3, SFTPD, ROPN1, ADD3, FNDC4, MLXIP, THADA, RNASEH2B, ADARB1, SYF2, EFNB2, MAP2K5, EPHA3, IFT52, MPL, FKBPL, SELENOP, GATA3, PNISR, CALM1, CPSF1, RAB3D, KRT79, L3MBTL4,
UBE2I, RUNX1, SORT1, TCF25, KMT2D, RTL6, DYNC2LI1, PEX3, LINC00471, ZMYM2, FKBP6, ANP32E, PFKFB4, TTLL10, LOC283070, LOC100132167, GALC, LRTOMT, LOXL2, NUDT7, LEMD2, SH3PXD2B, MAPK15, STMN1, SHANK1,
H6PD, CAAP1, CCDC7, PAICS, C1QTNF3, EFCAB5, TMEM40, PHOSPHO1, BNC2, GABRA3, PIK3R2, LOC100498859, SMCR8, DORIP1, CIMAP1B, GRM3, CBFA2T3, RAB6A, ESPN, HOXA-AS2, CFAP221, GAPT, LOC100507059, LOC286382, SLC28A2,
STXBP5-AS1, SCD, BTRC, FBXO32, CD9, TGFA, TOX2, PDE12, CTNNAL1, TNRC6A, GTSF1L, LCN1, STOML3, CAPN9, PARP3, KRTAP1-3, SETDB1, CABYR, SEPSECS, EDA, MBOAT2, SH3GLB2, GPR12, ATXN1L, AURKA,
SCAF4, MAP1B, IRGQ, ZNF546, PIGO, HNF4G, SKIL, CASZ1, FAM30A, IL5RA, TP73, LOC441025, TMEM267, CKAP2L, NFKBIB, PEX13, GIPC1, FRG1BP, NEMP2, SSTR3, PMCHL2, CRACDL, MAP3K20, RUVBL2, DLG3,
GRIA4, ALDH1L2, SNHG20, RBM26, KRT17, ID2B, VENTXP1, ZNF440, FAM13C, HOXA10, DHDDS, LEP, CLRN1-AS1, PIP4P2, ATF6B, RGMA, KPNA4, HUNK, RFPL1, ALK, SLC38A11, CHST5, NRG1, STK17B, SLC25A30,
TGFBR2, H2AC16, SERPINE2, MAPRE2, CLEC7A, LOC100506994, LOC151657, LOC100124692, ABCA7, TIGD4, MAPT-AS1, FCER2, BTK, CACNB2, STYX, PABPC1L, STXBP2, ZNF507, KIAA1660, ANK1, USP48, MED7, CARHSP1, RBPMS, GPR153,
RASEF, MAP3K2, WWC2-AS2, HIRIP3, LOX, LOC401320, RUFY2, CD1C, H3C12, ARFGEF1, MAPK8IP3, GMEB2, TMPRSS2, RTL10, LYPLAL1, MBTD1, AQP3, LOC100507063, LMOD1, DMAC2, KAZN, ALG10, CARS2, HCG11, NME5,
ATAD2, ALKBH1, NPHP4, FLNB, GSE1, MAPK4, PDE1A, SEC63, MIS18BP1, EML2, MYH11, PTPN21, PLAC1, HCN1, TP53TG5, SUPT3H, KIFC3, PADI4, TCAIM, SUPT16H, ABCB4, AFAP1-AS1, L2HGDH, HOXB1, GPR156,
LRGUK, PTPRD, KLHL5, CADPS, CENPS, PEBP1, DLEU2, ISCA1, ATRNL1, TLR4, STK38, SLC15A1, NUDC, PRKDC, TEX55, CFAP299, TMEM252, CYP17A1, STAMBPL1, ZDHHC8, HS3ST4, GPR18, ATP2B3, NMNAT1, ZNF141,
GABBR1, RAI1, ARHGAP17, EDC3, GRM1, MRPL30, PLCXD1, MIR770, RBP4, CPD, SPIN1, RAG1, CARM1, D130043K22RIK, CNTNAP2, LOC730102, PDE1B, DENND10, GSTM4, TMEM232, MCU, GPR82, EPB41L4A, MIGA2, PATZ1,
HHLA2, NKG7, AJAP1, LOC440434, SBF1, MCTP2, TCTN1, CDH18, ARHGAP26, ABHD11, KRT18, ZNF160, CD2AP, TDRD3, MYSM1, ZNF321P, ALKAL2, C8orf58, TRUB1

Down-regulated or lower (267):
ACAN, ACP3, ADCY2, AFG2B, AIMP1, AKAP12, ALDH8A1, ALOX12P2, ANK3, ANKRD22, ANTXR1, AOPEP, ARFIP2, ARHGAP1, ARHGAP18, ARPP19, ASB4, ASCC3, ATOX1, ATP1B1, BATF2, BCAT1, BCKDHB, BCL2L10, BCLAF1,
BICDL2, BLNK, BRCC3, BTBD9, BTG1, C2CD3, CA6, CACNA1S, CARD16, CARMIL3, CCL17, CDC14C, CDCP1, CELF1, CENPT, CEP57, CERS3, CFAP100, CLDN23, CLEC18A, CLEC4E, COA1, COL11A1, COL23A1, COX7C,
CXCL9, CYLD, DDX27, DELE1, DENR, DISP2, DKFZP547D104, DNAJB9, DPF3, DTX3, EDARADD, EID1, EIF3B, ELF1, EP300, EXOSC3, F11R, FADS1, FAM162A, FAM186A, FARS2, FBLN1, FBXO17, FBXO42, FBXW8,
FCGR1CP, FETUB, FGD2, FKBP5, FLCN, FLII, G3BP2, GABARAPL3, GABPB2, GATM, GFRA4, GGCX, GH1, GJA3, GMPR, GOPC, GPSM2, GTSE1, GUCY1A2, H2AX, HAS3, HAVCR2, HDAC4, HELZ2, HK2,
IDS, IFI44, IGF2BP2-AS1, IL1RN, INPP5K, ITGA11, ITGB8, ITPR2, JPX, KCNK1, KCNK9, KDM6A, KIF6, KLF9, LDHA, LIMS1, LINC00265, LINC00330, LNPEP, LOC100129112, LOC100129122, LOC100129884, LOC100134317, LOC100190986, LOC100287349,
LOC100288438, LOC100421341, LOC100505738, LOC100506172, LOC100506557, LOC100506599, LOC100506939, LOC100507018, LOC100509621, LOC283788, LOC400590, LOC729013, LOC730004, LPP, LRP4, MAFB, MANEAL, MAP1A, MBD3L1, MBNL1, MCM3AP-AS1, MECP2, MIMS1, MMP15, MMP25,
MMRN2, MNAT1, MPZL1, MS4A4A, MYLK2, MYT1L, NAT8B, NCOR1, NDUFA11, NDUFB8, NEURL3, NF1, NME2, NT5C3A, OAS1, OR1F2P, OR2H1, PAH, PATZ1, PAX1, PCGF5, PDE4DIP, PDE8B, PDHA1, PDILT,
PDLIM5, PDPN, PFKFB3, PGK1, PGRMC1, PHLDB2, PI4KB, PIAS1, PIGV, PLA2G7, PLCG1, PMS2P4, PNPT1, PRDM15, PRKCH, PRKCSH, PRR34, PVR, QRSL1, RAB11FIP3, RBM12B, RBM22, RDH11, RET, RFT1,
RHOT1, RHOT2, RHPN1-AS1, RICTOR, RNLS, RP11-298P3.3, RP9, RPAP3, RPP30, RRBP1, RSPO4, RSRC1, RUNX3, SAMD8, SAMHD1, SECISBP2, SENP6, SERPING1, SH3BGRL, SHISA4, SKIC8, SLC41A2, SLC6A15, SNU13, SOFU1,
SOX2-OT, SPATA7, SPTBN1, SPTLC3, SRRM1, STAT6, STON2, SUB1, SYNE2, SYTL2, TBC1D1, TEX56P, TEX9, THEMIS2, TJP1, TKFC, TLK2, TMEM123, TMEM131, TMEM184A, TMEM192, TMEM259, TRNT1, TSC22D1, TXN2,
UNC13C, USH1G, USP18, USP46-DT, UTP23, VAV2, VSIG2, WARS2, WDR19, ZBTB7A, ZBTB7B, ZC3H13, ZEB2, ZFHX4, ZNF23, ZNF568, ZNF675
